Gene list: BC-63-DM76_1uM
Species: Homo sapiens
Database: Harmonizome dataset NIBR DRUG-seq U2OS MoA Box Gene Expression Profiles
Description: Dose=1uM, Cgs 22745 (Novartis, 6439321)
Link: https://pubchem.ncbi.nlm.nih.gov/compound/6439321
Set type: drug perturbation
Association: gene-drug perturbation associations by differential expression of gene following drug perturbation
Measurement: gene expression by RNA-seq

Increased expression (9):
RPS29, UQCC3, RPL38, RPL36, CCT7, NDUFA3, NADSYN1, GSTP1, RPLP2

Decreased expression (5):
- PGK1 (phosphoglycerate kinase 1)
- RNF11 (ring finger protein 11)
- ZMAT2 (zinc finger matrin-type 2)
- SMPDL3B (sphingomyelin phosphodiesterase acid like 3B)
- THG1L (tRNA-histidine guanylyltransferase 1 like)
